Organism: Homo sapiens
Source: Harmonizome dataset CM4AI KOLF21J CRISPRi Gene Perturbation Atlas
Set type: gene perturbation
Association: gene-gene perturbation associations by differential expression of gene A following perturbation of gene B
Measurement: gene expression by RNA-seq

Increased expression (279):
LOXL4, KCNK17, NEURL1, ABCC11, XG, PARP9, CCDC62, HORMAD2, ACP2, KIRREL2, FCSK, LHX1, PLB1, CACNG2, NLRC4, CYSLTR1, ZFP3, TIGD6, PCDHGC3, DNAJB13, TTYH2, MAP6D1, IRAK2, CFAP44, TMC8,
TPTE2, CLIP4, CCDC177, CCDC175, ENKD1, ZNF799, BMP2, DLGAP3, MX1, CNR1, TMEM225B, LCP2, DES, LSMEM2, DHFR2, TMEM121B, CCDC194, FAM24B, COL20A1, TAS2R30, BTN1A1, DPF3, FAM3D, P2RY2, FAM167A,
SIX1, EQTN, ZNF285, MYBPHL, RXFP1, PROKR2, DHX58, TAL2, TGFB2, PTH2, TRPV5, HAS1, GSG1, SNPH, GNAT2, RGPD6, FOXO3B, OXCT2, OPRL1, SULT1A3, DEFB131A, CX3CL1, TRIM15, MAGEA4, TNNI1,
DGAT2L6, ZNF469, DCDC2, OSGIN1, HYAL3, ZBTB42, SH2D5, TTLL8, SLC60A1, H4C1, GNGT2, YPEL4, FOXN4, BATF3, APOBEC3G, GRID1, WDR64, ASB5, ACTL6B, XKRX, CPHXL2, GBA1, ITPRID1, CIMIP2A, PRR20G,
TNS1-AS1, CIMAP1D, LOC124906010, C1orf202, H2BC8, OR52P1, H2AC4, LHFPL7, CPHXL, SMTNL2, KCND1, TLR2, ZNF572, HCN3, CYP3A4, CD79B, FCER2, CD48, IRF4, GDA, POMC, ACTL10, TLR7, OAF, SEMA3G,
CDKL4, ABCB11, LGSN, GDF3, MYOCD, FGFBP2, EXPH5, CELA2A, TMEM179, PIWIL2, CCDC121, LIPI, CACNA2D4, BAIAP2, STAT6, GAL3ST4, CCDC152, LRRC45, OXGR1, DKKL1, LCT, RABGGTA, PIH1D2, BTNL9, ANKRD61,
NUP85, DUSP26, MBOAT4, RERGL, SMOX, USP32, ARMCX6, PLGLB1, MAEL, SLC24A4, DNAJC28, C4orf51, IER5L, G0S2, TTBK1, RTBDN, LCN2, CALR3, VSTM5, SMIM17, GDPD5, DMRT1, KRIT1, RIBC2, TBKBP1,
SAMSN1, LRRN4, TTC29, UPK1B, ILDR2, SST, FBXL22, GOLGA6C, FBP1, SPATA6, SPATA1, HTR1E, EMP1, ENTPD2, CRHR2, HCK, IL1B, CCDC73, CNTD1, UFSP1, SMC1B, REM2, PODNL1, ITIH6, RPH3A,
NR4A3, SSH2, RAMP1, DDX53, SP6, PCDHGA12, SLCO2B1, SPHK1, PLK5, KYNU, SPDYE11, SHE, ABI3BP, LRRC61, HYPK, BFSP2, MYO10, CLCN1, PCDHGA11, SCIN, MADCAM1, LAG3, LANCL3, FRMPD1, DNAH6,
TMEM121, LTB4R, S100A14, PLEKHH3, RBP4, ADAMTS18, PF4V1, FRMPD2, USP5, FAM168A, AGAP3, PPP4R2, LARS2, ZNF124, LBP, ZNF215, ATXN7L3B, IMP3, WFDC2, CRPPA, USP19, CAPN12, PDLIM5, HADH, DZIP3,
PIGX, PJA2, PDXK, NME7, ZC3H7B, SLC25A42, NAV3, NXT1, HMGB2, SMARCD2, PFKP, FKBP10, RGS9, HMGN4, ERMARD, NRG3, UBE2E1, CAMK4, F12, ZNF432, OCLN, CETN3, LIN54, ZNF143, DCAF17,
CEP250, KHDC1, SEMA4C, MTERF1

Decreased expression (156):
DYSF, ADCY7, MAP3K12, TROAP, BMPR1B, PIEZO1, MTSS2, ADGRE2, EPS8L1, AKAP19, DNAL4, DNAJC30, ZSCAN16, ZNF772, NEK5, WDR73, DNAJC15, TEF, TMEM191C, TMEM151A, MARCHF10, TMEM120B, CFAP418, TMEM25, TRIM68,
PEX16, SIRT4, FBRS, MARVELD1, VEGFA, SPMIP8, CEP126, VAMP4, PLEKHB1, CORO1A, BNIPL, ADAMTS9, FAM171A2, SLC12A5, MYT1, SAMD14, L3MBTL2, TEP1, BEST4, WDR83OS, UNC80, APOBEC3D, SLC1A4, ARHGEF3, JOSD2,
RBM34, FAM43A, TMEM237, GPATCH4, ATPSCKMT, SUOX, STAC3, OSCAR, PLA2G7, TMOD3, ADCY10, KLRB1, EFCAB7, HLA-F, SEMA7A, GSAP, NXNL2, BANK1, SWAP70, TNS2, ESYT3, RHOU, NRG4, TCIRG1, PCP4,
TRAF1, NPR2, ATP5PD, HLTF, ADPRS, ECI1, MRM3, COL26A1, EMC4, LENG9, SPATA6L, GJC3, PPM1J, RPUSD2, MOB2, PSME3IP1, ARIH1, DVL2, GNA11, UNC13A, STAM2, CHAC1, CRYBG1, DORIP1, PAFAH2,
RGPD2, SLC3A1, MRPS9, SS18L1, DYNLT1, GALNT4, ATF2, MSL3, PAQR7, SAXO1, DHX8, CNOT8, BST2, TMEM9, PDCL, ALG2, TMEM254, STARD3, PYCR3, BTBD6, ABCB8, TSPAN10, MCMDC2, ESS2, C20orf203,
SHISAL1, LRRC34, ACRV1, FRMD4B, PIGA, ALKBH6, GTF2IRD2, CNPY3, SPIB, PPARGC1A, RPRM, LMLN, ZNF256, CFAP210, PRR14, DSCC1, CEBPB, FTCD, LRATD1, TBXAS1, FRMPD3, MCOLN1, PLAAT1, ARMCX5, CASP7,
POLE2, CFD, IRF6, SLC25A18, BROX, C19orf44

Set: RPS2
ribosomal protein S2. Ribosomes, the organelles that catalyze protein synthesis, consist of a small 40S subunit and a large 60S subunit. Together these subunits are composed of 4 RNA species and approximately 80 structurally distinct proteins. This gene encodes a ribosomal protein that is a component of the 40S subunit. The protein belongs to the S5P family of ribosomal proteins. It is located in the cytoplasm. This gene shares sequence similarity with mouse LLRep3. It is co-transcribed with the small nucleolar RNA gene U64, which is located in its third intron. As is typical for genes encoding ribosomal proteins, there are multiple processed pseudogenes of this gene dispersed through the genome. [provided by RefSeq, Jul 2008] (NCBI Entrez Gene Database, 6187)
